Gene set: SETDB2
Species: Homo sapiens
Database: Harmonizome dataset LINCS L1000 CMAP CRISPR Knockout Consensus Signatures
Description: SET domain, bifurcated 2. Proteins that contain a SET domain, such as SETDB2, modulate gene expression epigenetically through histone H3 (see MIM 601128) methylation. SETDB2 is likely a histone H3 methyltransferase, as it contains both the active site and flanking cysteine residues required for catalytic activity (Zhang et al., 2003 [PubMed 12754510]).[supplied by OMIM, Mar 2008] (NCBI Entrez Gene Database, 83852)
Link: https://ncbi.nlm.nih.gov/gene/83852
Set type: gene perturbation
Association: gene-gene associations by differential expression of gene A following perturbation of gene B
Measurement: gene expression by L1000 assay

Increased expression (249):
S100A8, SNAI2, HTRA1, S100A9, CD9, POLG2, CNN3, POSTN, PEG10, GJA1, POU2AF1, CTSK, TIMP3, COL6A3, GADD45A, KRT15, IPO13, DNMT3A, INHBB, KRT17, KRT14, FABP4, JCHAIN, DSP, ID3,
NOTCH1, JAG1, H1-2, CEL, MZB1, S100A2, RND3, TPST2, S100P, CCNA2, MMP9, FN1, RGS16, KRT5, PLS3, EMP1, CXCL9, C1QA, CST7, CXCL13, NUPR1, NEAT1, RTN2, SLC38A1, TRIB2,
AKR1C2, LAMB1, CD58, FST, CLEC2B, TM4SF1, GPRC5A, ABCG1, EFHD1, HDAC9, MAGEA3, C1QB, PLXNA1, ZNF395, CAV1, RIN2, PLK2, ASPN, ETHE1, HSPA1A, MMP12, REEP5, KRT81, SGCE, EVI2A,
FKBP11, CXCL10, GRB7, PTK2B, TFPI2, MINK1, LYPD3, TMEM158, PIK3CA, CD38, FYB1, XIC, LAMB3, NVL, PMP22, SFRP4, GZMA, RGCC, IGLL1, OPN3, FOXD1, CA12, TRIM29, MPC2, EDN1,
SUPV3L1, KRT19, KRT16, ADAMDEC1, AKR1C1, AEBP1, SMAD7, AKAP9, CX3CR1, SPRY2, NUAK1, GZMK, GLOD4, SNX7, TNFRSF17, CTSZ, PTPRCAP, NDUFA6, FGFBP1, CD3D, ADM, BAMBI, CD8A, RELB, S100A7,
DENND1B, DAB2, LRRC15, PTPRC, C2CD2, TCF4, KRT23, SYNE3, MMP13, FXYD3, CTSD, MMP11, KRT6A, BTG3, CD84, LIMCH1, GPNMB, PLEK2, HSPA6, DUSP5, ASS1, COL6A1, KRT7, TPM4, SLC20A1,
BGN, SLC7A5, ANGPT1, MYO1B, WSB2, CRYAB, XCL1, VEGFA, GBP1, MXRA5, ATP6V1C1, GZMH, LHFPL2, CASD1, ITGA6, ARHGDIB, TNS3, SCO2, INHBA, SAMSN1, SCPEP1, TSPAN7, PLA2G4A, DIPK1A, GEM,
LCK, CLTB, NAMPT, PDGFRA, MIR22HG, PLEKHM1, KMO, TFRC, COL6A2, CLDN7, SERPINF1, VPS37B, SEMA3C, ADORA2B, ADGRF5, SOD2, PERP, MXRA8, PRRX1, FSCN1, EGR1, CLDN8, MAFB, VASP, CCL4,
MEST, SHB, COG7, SERPINB5, ARNT2, CD69, GPM6B, SLC1A3, SPHK1, YWHAH, RFTN1, TAF9, P3H2, CEMIP, SMYD2, TGIF1, CDA, ADARB1, CTNND1, CD14, GNLY, PLAAT4, MRPS16, ANGPTL2, CD177,
LYPLA1, PDCD10, CXCL8, THBD, CCNG2, SWAP70, MAFF, GSR, RCAN1, ZNF423, NLRP2, AIM2, COLEC12, WSB1, DSG3, COL15A1, ABHD6, P2RX5, REXO2, LITAF, CCN5, RGS1, PRR5, LPXN

Decreased expression (250):
GAPDH, HBB, TM9SF3, RPS4Y1, ASRGL1, PUF60, IGFBP2, CST3, EIF1AY, PDZK1, BST2, ALDH1A1, ALCAM, SPON1, SCGB1A1, MSLN, EEF1D, FLRT3, TCN1, GREB1, WFDC2, TFF1, NHS, GLB1L2, AQP1,
SNHG32, CLU, TMSB15A, OXTR, GANAB, PSIP1, PTK2, ARID4A, TXNIP, EEF1A2, ATP5MC2, PAK1, CETN2, CRIP2, AKAP7, TUBA1A, IMPDH2, CDH2, ALDOB, SLC44A4, FOXF1, SPAG16, OLFM1, HSDL2, ZBTB18,
PRPF4, PELI2, GSTP1, CPS1, CCNG1, NSDHL, REEP1, DPYSL3, HERC5, DACH1, SFTPA2, CFH, AK4, HS3ST1, SLC1A1, DIRAS3, TSPYL5, SIAH2, P4HB, ACTB, HSD11B1, ZSCAN31, PROM1, MTMR11, UCHL1,
TIMP1, MX1, ADO, PIK3C2B, XK, FRY, MEIS1, IFITM1, GRB14, PRUNE2, CRIP1, ACE2, BEX1, LAPTM4B, ALDOC, ESR1, CYP3A5, NME5, LTA4H, ELOVL6, OAS2, EIF4B, TDRD7, ME1, RPS5,
SFTPB, ANXA6, B3GNT1, KDM3A, ATXN7L3B, SIDT2, KDM5D, IFITM2, WNT5A, CLDN10, SLC7A11, HMGN5, CHEK2, CMTM6, ITGB3, TSPAN8, GRAMD1C, CYBA, RPS17, ACAT2, LGALS1, ENPP4, FBXO11, PDCD4, TCIM,
MATN2, APLP2, CHN2, C7, XRCC5, SOX17, MAOB, DDOST, TMEM255A, RNASE2, RPS14P3, UBE2S, TLE4, ERGIC3, PIR, LPGAT1, FGFR1, MAMLD1, NLGN4X, UGT2B15, SFTPC, COX15, RARRES1, GOLGA8H, UGT2B28,
ABCC4, IGF1, NUP85, GCA, GRIA2, GALNT6, HAL, AIFM1, DDHD2, ESD, FAR2, SNAP25, GSTM3, FAM171A1, SFXN3, IFIT1, PRMT1, RPS25, HERC6, NID1, HNRNPA1, HDAC1, ZNF516, DZIP1, FCER1A,
ATP6AP1, DEFB1, FBL, NKX2-2, ZNF16, MS4A3, KRCC1, RAI2, PCGF2, OLFM4, ADCY3, ANO1, FAM149A, DDR2, COL18A1, UNC13B, RPL36, BAG3, GNAI2, KCNJ16, TENT5A, PDZK1IP1, NRGN, CALML4, SLC4A4,
MNS1, CASP2, KHDRBS1, TMBIM6, SCNN1A, HOXB6, TMX4, KCNE4, TFPI, CES1, NTS, DAPK1, DDX11, GOLM1, SEC11A, PIPOX, SLC16A4, SLC17A3, NKX2-1, GPC3, CYP2B6, REG3A, FTO, SPAG4, SYBU,
CPVL, CFI, HYOU1, SORD, PSAT1, SLC27A2, LGALS3BP, NPTX2, ECPAS, ARHGEF12, ZDHHC11, IMPA2, IER2, ISG15, NFIB, ATP10B, DDIT4, HADHA, PTPRN2, IFI6, TAB2, SHOC2, GATA6, ADGRA3, KCNK3
